ITPA
Homo sapiens, CM4AI KOLF21J CRISPRi Gene Perturbation Atlas, Harmonizome

Up-regulated genes (260):
ABCB1, ABHD15, ACY3, ADAP1, ADGRD1, ADIPOR2, ADRA1B, ADRB1, ADRB2, AGXT2, ANKRD20A1, APLN, APOA1, APOA2, ARHGAP11A, ARHGAP15, ARL5C, ARSF, ASCL1, ASCL3, ATOH8, BCO1, BRDT, C1QL4, C1QTNF2,
CACNA2D2, CAPNS2, CASP4, CAV2, CBX1, CCN3, CD300A, CD8A, CDH22, CEACAM16, CFAP157, CFAP57, CFAP97, CFAP99, CGB7, CHRDL2, CIITA, CIMAP1D, CLCF1, CLEC14A, CLEC4D, CLGN, CLIP3, COG8, CORO2A,
CWF19L1, CX3CR1, CXCL1, CXCR6, CYP2C19, CYTH4, DCTPP1, DLL4, DOK7, DPPA2, DRC5, DRC9, DTHD1, DUSP8, DYNLRB2, E2F1, EBLN1, EGR3, ENOX2, EOMES, EPHB3, ETS2, EVI2A, F2, FAM177B,
FBXL5, FBXO40, FGF10, FKBPL, FLCN, FNBP1L, FOXD1, FSHR, GALNT9, GCNT3, GDF9, GIPC3, GJB1, GMCL2, GOLGA8N, GP2, GPAT2, GPRC5A, GREM1, GRM6, GRXCR2, GSTT2B, GYPB, H4C14, HAO2,
HAVCR1, HES4, HOPX, HPX, HRCT1, HSPB9, HUS1B, IL1A, IL2RG, IL36B, IL9R, JRK, JSRP1, KCNK3, KCNU1, KHDC1L, KLHL1, LCMT1, LHB, LILRB3, LMAN1, LMX1B, LOC124906010, LPO, LRIT3,
LRTM3, LY6G6D, MAGEA2, MAMLD1, MAP3K7CL, MCHR1, MFAP5, MIOX, MORC1, MOS, MS4A4A, MSC, MTFP1, MTTP, MUC16, MUC6, MYOC, NAP1L5, NAPSA, NAT1, NAXD, NCAPG, NCF1, NIBAN3, NLRP6,
NOTCH2NLR, NOX4, NPAS1, NPIPB8, NYX, OAS2, OIT3, OR14A2, OR2V2, OR52N5, OR6F1, P2RX1, PAX7, PCDHB11, PCDHGA7, PCDHGC4, PDRG1, PDZRN4, PES1, PGM5, PGPEP1L, PIK3R6, PKHD1L1, PLA2G4D, PLCH2,
POU5F1B, PPP2CA, PRH2, PRR35, PRSS33, PRSS55, PSG1, PTPRC, PUS3, RAB40AL, RASD1, RASGEF1C, RNF113B, RNF224, RNF39, ROBO2, RS1, RSL1D1, RSPH4A, S100A1, SCEL, SCFD1, SCML4, SELL, SERPINI2,
SGPP2, SGTB, SH2D5, SHE, SIAH3, SLC22A10, SLC22A25, SLC26A4, SLC6A12, SLC6A19, SLC6A2, SLITRK2, SMC1A, SMYD1, SPATA22, SPDYE6, SQOR, SSTR5, ST6GALNAC1, STING1, TCEA3, TDO2, TFR2, THRSP, TLCD3A,
TLDC2, TLR1, TLR6, TMC7, TMEM121, TMEM184A, TMEM231, TMPPE, TMPRSS11F, TNFRSF18, TPH1, TRAK2, TREH, TRIM29, TRIM60, TRIR, TRPC7, TSTD1, UCN, UGT2B4, VAX2, VCF1, VPREB3, WDR4, WNT8A,
YAE1, YPEL4, ZC2HC1B, ZFP36L1, ZFP92, ZNF436, ZNF468, ZNF600, ZNF771, ZNF787
